Organism: Homo sapiens
Source: Harmonizome dataset CM4AI KOLF21J CRISPRi Gene Perturbation Atlas
Set type: gene perturbation
Association: gene-gene perturbation associations by differential expression of gene A following perturbation of gene B
Measurement: gene expression by RNA-seq

Increased expression (239):
TNFSF15, CD27, BEST3, MTMR11, CRYBA1, CNTFR, SPNS2, MMP20, GCKR, RS1, C8orf89, HNF1B, HSD3B7, TMEM191B, DUSP10, LTB, SQOR, MS4A12, ODAPH, GBX2, CCER2, NPB, SP3, RIMBP2, CD34,
GPR21, DCST1, RSPO1, GPR151, HSD3B2, PNMA5, ASCL1, CASP4, SLC25A41, SLC25A47, HMX3, PTGFR, MEIG1, REM1, MAS1, SP9, FGF7, ACRBP, BTBD16, EBI3, CLEC14A, NPR3, OXT, GPR101, GNG13,
MRPL50, OR1L6, NXPH3, PRICKLE4, SPINK4, KHDC1L, SYT15, RNF186, PRG4, OOSP1, CCR3, NPFF, PIWIL3, SMTNL1, IFIT1B, SPATA46, ANKRD40CL, GGTA1, OTOF, C3AR1, ZAR1, ZC3H11C, PNLIPRP1, ZNF257, DMBX1,
FABP9, SRL, TARP, SLFN11, LY86, MYBPHL, SLC6A4, BSND, MEP1A, TBX20, HAPLN2, OLAH, ZNF436, RLBP1, OR2A5, OR2A1, LBHD1, SPDYE6, REELD1, PTPN20, HMGCS2, SERPINB2, AQP6, ESPNL, SST,
ADGRA1, TESPA1, CEBPE, RGSL1, ERICH3, KRTAP5-11, LRRC46, CCDC158, FDCSP, IMPACT, ZP2, MOS, TDRD15, FSHR, KLK3, SLC4A1, CYP24A1, HOPX, NRIP2, MUC17, MUC15, MUC13, DRD2, C22orf42, CIROZ,
COX6A2, C11orf16, TAGAP, HAVCR1, CFAP126, LAMB4, GOLGA8T, UTS2R, BTG4, LRRC31, POTEI, GRAP2, MT1A, PADI6, GALNTL5, FOXS1, TGM1, IFITM10, ANGPTL5, MROH2A, CALML6, NKPD1, FAM151A, GPRC5D, ANKRD33,
CIB4, SRD5A2, HMGCL, FGF23, ISY1, EFCAB12, RPS21-DT, GPR12, NTF4, SPSB2, NUP210L, OR6A2, CCDC15, PYGM, SERF1A, HEG1, PSTK, NPTX1, CCDC24, ERVK3-1, XRCC4, TXN, SLC27A3, ST6GALNAC6, TMEM204,
EBAG9, ACADL, UBE2L5, MYO15A, RADX, MSRA, FOXO1, RUMY2, PTCD3, PLK4, CALCA, ARHGAP5, PRR13, HRK, CNDP1, CFAP52, CTXN2, SLC6A13, ZNF430, CRYBA4, ZNF835, RSPH14, UFSP1, MYO16, PCDHB4,
PLIN4, THSD1, FZD8, CALU, KCTD20, DXO, DIS3L, B4GAT1-DT, SMIM11, ADISSP, ATXN2, KCTD11, VANGL2, ZNF587B, PDE11A, HMX2, SHQ1, TBL1XR1, ANAPC15, SSBP3, SIAH1, GTF2E1, ZMAT2, P4HB, PFKFB4,
NR2F6, TMEM170B, PSMG2, UBXN2A, CKS1B, SLC35F2, ZNF623, DOK5, EMC4, STOML2, FADS2, NR2E3, REPIN1, CRIP3

Decreased expression (121):
GPR108, TEKTIP1, ADAM21, RAB33B, ASXL3, AKAP5, F2, ENTHD1, FBLN7, AIFM3, IL6ST-DT, SLC37A2, TIE1, PRSS21, GPR78, IRX1, TOMM20L, RSPH6A, FAM24B, PAPOLB, IL16, VCX3B, OR2A12, CXCL14, TMIE,
IFIT2, USH1G, SLC6A18, ARAP2, CARD18, AQP1, CXCR5, BPIFB4, GTF2A1L, EMILIN1, RANBP3L, PABPC1L2B, EXTL1, CYP2C18, CAMK2A, TBPL2, KRT17, NTN5, FZD1, USP7, ARHGDIG, COL16A1, CFAP54, SENP5, C16orf86,
TENT4B, NMB, LNX1, TRIM17, PKD1L3, STAG2, ANKRD35, MREG, RBBP7, NARS1, PRDX3, ASPHD2, RELB, TPCN2, UNC93B1, NT5C3A, TMEM65, SULT1C4, CRIP1, CHRNA9, SLC23A3, DRAM1, INAFM1, ZNF112, SIRAL1,
CUL7, TBC1D31, PPP1R37, SHPRH, KCNG1, ABCE1, CNFN, ZWILCH, BTG2, ZDHHC16, PPEF1, CCDC40, ZNF92, FOXRED2, HDHD3, NRG3, LRRC34, MGAM, MRPL47, KIZ, TRIM58, CYB5B, UBE2QL1, NOTO, NR1I2,
ARHGEF38, LRRC57, MRPL39, FYCO1, MRPS18A, CCDC167, TMEM178B, ZNF483, TSNARE1, SFSWAP, FBXO44, MAP6D1, RPUSD2, RNPEPL1, MYCL, TMEM44, RIOX2, HAUS6, RHEBL1, LUZP2, TVP23A

Gene list: FAM86B1
family with sequence similarity 86, member B1.  (NCBI Entrez Gene Database, 85002)
